# FOXO1 (DataSet_01_106)

Organism: Homo sapiens
Source: KnockTF
Method: differential expression after knockdown or knockout of a transcription factor or cofactor; direction is not given

Most changed genes, in the source's order (500):
SCGB3A2, NTS, KDR, COL6A3, SEMG1, CXCR4, ARL6IP1, APOLD1, SERPINB2, MMP10, CCL2, IL33, CXCL6, ELOVL4, MMP3, PUDP, TIMP3, HMOX1, LONRF2, UPP1, TNFAIP3, SLC7A5, C6orf141, INSIG1, TAC1,
ENC1, IL1B, CDKN3, NR2F1, EGR2, RXYLT1, PLK2, FGL2, KCNA2, KRTAP4-9, SNAI2, KRTAP4-7, GAP43, RPIA, PKDCC, PAX6, CHI3L1, GUCY1A1, SLC16A4, IL6, RFPL3S, NUS1, SCARNA15, MIGA1, TRIL,
H2AC6, PBK, TCIM, RTN1, TMEM170B, GDF15, COXFA4L3, SCG2, PCLO, SHISA2, COL11A1, F3, ZNF436-AS1, TNFRSF21, TRIML1, CALCB, PDGFA, DKK1, IL13RA2, COL5A2, IL1A, H2BC5, RNF182, ATL1, SERPINE1,
ADRB3, TMEM158, C19orf18, LOC730101, EPDR1, PLAC1, YAP1, NOL4, FOXO1, RRM2, STC1, IGFBP5, SUDS3, KAT2B, MPHOSPH6, PI15, LGR5, TRIM9, PRCC, REEP3, ARC, GLIPR1, TGFBI, CMKLR1, SPIN4,
SPC25, PPIF, CCL20, TNFSF15, FKBP11, FGF13, HEY1, BRIP1, C2CD4A, DLK1, DNAI3, PROS1, DIPK1A, PKIB, GADD45A, SOX11, LIN7C, PFN2, ID3, QPCT, TSPAN6, SOAT1, UHMK1, LOC100132891, NR1H3,
FAM111B, ZFP62, WWP1, NID2, ASPM, ASL, C1GALT1, PTX3, GAL, RRAGD, NR4A2, NIBAN1, LAMP1, ATXN7L3B, RNF38, IMPA2, TMEM117, PEG10, PTGR2, CCNE2, CDKN2C, RASL12, GRP, CREG1, PITX2,
CDC20, E2F8, DAPK1, MBOAT1, TENT5A, TTC32, ABRAXAS1, CNTN3, PRKAR2B, WLS, NCOA4, COTL1, CCDC86, BIRC5, ANGPTL1, OLFM3, NPY, RFK, LEFTY1, LMNB1, MIR646HG, SUCLG2, NUSAP1, SPRY2, FJX1,
MFAP4, DDB2, RGS2, SPRY4, ZFAND2A, SALL1, SACK1D, PNKP, TDO2, PDE4B, SCRN1, TFPI, TM7SF2, JUN, UBR7, TOP2A, TK1, GLTP, LOC728613, ARHGAP11A, VPS28, FCHSD2, RFLNB, GBP1, CNOT6,
DCP1B, PGLYRP2, CD274, SOX8, MKI67, NUPR1, FBXO28, FERMT2, MAFF, TRIB3, BAMBI, TMEM147, CCNA2, SDF2L1, NFKBIZ, FHDC1, SLITRK5, SOX9, PLAU, GPX7, ENTPD7, PCYOX1L, CCDC25, ZBTB41, HMMR,
MORC3, PAMR1, MATR3, UBE2C, PIWIL4, COL5A3, SLC10A4, DPY19L3, AS3MT, CSTA, CXCL14, GPR174, GLIS3, CCNB1IP1, NR1D2, MPND, MN1, MBD2, PCSK2, BCAR3, ADAMTS3, FBLN5, ABTB3, ERRFI1, GPD1L,
ZDHHC6, CDCA3, LOC100130987, RPA1, LTO1, ZNF622, BMP5, GCH1, C11orf96, UNG, FAM168B, MPZ, ZFYVE26, DHFR, RPL22L1, LIPH, ANKRD29, APOM, LNPK, ATG10, VEGFA, TMBIM6, CXCL12, PTHLH, ANKRD12,
SSTR1, NECAP2, FKBP5, RBM24, SEC61A1, DUSP4, TTC14, DEPDC1, TIAL1, FAP, INPP1, MMP13, PLXDC2, NDRG1, PKIA, PTGFR, ADORA2B, ZBED11, NEGR1, ESF1, FIBP, PRDX3, H2BC12, TMX3, SLC12A8,
PRIM1, MEF2C, ZBTB39, HMGCS1, RRAS, KPNA3, NEIL3, CHGB, GRAMD1C, SST, SIGLEC15, SPOCK1, GAS2L3, PHC2, JARID2, CTNNB1, CXCL3, ZNF22, MLEC, TNFAIP6, SCNN1G, CDC42EP3, RGS16, FHL2, PEG3,
SYNC, NEK2, ANLN, ENY2, PALM2AKAP2, STX6, POPDC2, BNIP3, ENDOD1, FNIP2, MDK, AURKB, NFRKB, CORO2B, DLG2, ITGA2, DDX21, PJVK, EEIG2, COL25A1, CHRNA5, WDHD1, FKTN, RBMS1, QTRT1,
FBXW7, ZNF93, PEA15, CDCA7, GDAP1, PI4KA, HBEGF, ERLIN1, IFT20, NGFR, GNS, PAPSS2, UTS2, KCNN4, C3orf52, POM121C, DCAF12, LCOR, RAB27A, ACP3, CHSY1, SSR2, PPFIA1, GSTM2, TMEM64,
DLGAP1, E2F5, VGF, ZBTB1, HEY2, LTAP1, SMAD7, PIK3CG, SLC17A5, RECK, CD82, RNF141, ADRB2, GPR160, FILIP1L, CNTNAP2, APCDD1, LPIN2, TYW1, THBS3, PMS2P1, SPARCL1, HCFC1R1, PIPOX, NARS1,
H2AZ2, SRP19, GPR107, TENT4B, P2RY1, SMAD9, SSH2, WDSUB1, FBXL4, DEPDC1B, SLC3A2, PTGR1, MZT1, CEP55, AMIGO2, POU4F1, ZNF512, ATP11C, PLAT, TIPRL, BNC1, GAS7, ALG14, SYNGR3, SLC37A4,
ELL2, PSIP1, TNFAIP8, IFRD1, CABLES2, GBP2, ESPL1, CREM, MAT2A, WSB1, H4C11, MME, STARD4, PPP1R9A, SYK, CSGALNACT1, WDR18, STRADB, GTF2I, TSPAN12, TXNIP, PTN, CPEB4, DPYSL5, PBX2,
HS3ST4, DDHD1, SHISA6, MEX3B, HIPK1, CD164, PEX12, CDC7, PAPSS1, TRPM4, AFAP1L2, GALC, DLGAP5, FOSL1, H2BC6, SNRNP27, NUF2, NES, TNIK, CDC45, APOBEC3B, UQCC6, NCAPG, SLC39A11, ABCA17P,
PRRX1, RERG, AREG, ATP10D, RAB11A, ZNF367, TMEM135, TLR7, PCDH8, STARD3NL, FUCA2, NUMB, LRRN3, RTKN2, CUBN, CENPA, GSTA1, CYYR1, ATXN1, MAP2K6, RET, KRTAP4-8, CCN3, VRK1, TXNDC16
